Cyclosporin A_NCI-H1573
Homo sapiens, Harmonizome dataset Tahoe Therapeutics Tahoe 100M Perturbation Atlas

Cyclosporin A perturbation in NCI-H1573 cell line (Tahoe Therapeutics)

Set type: drug perturbation
Association: gene-drug perturbation associations by differential expression of gene following drug perturbation
Measurement: gene expression by RNA-seq

Increased expression (100):
- NDRG1 (N-myc downstream regulated 1)
- PLEC (plectin)
- LOC112694756 (uncharaterized LOC112694756)
- MYH9 (myosin heavy chain 9)
- EGR1 (early growth response 1)
- LAMB3 (laminin subunit beta 3)
- EEF2 (eukaryotic translation elongation factor 2)
- H1-0 (H1.0 linker histone)
- LAMC2 (laminin subunit gamma 2)
- ARRDC3 (arrestin domain containing 3)
- DSCAM (DS cell adhesion molecule)
- TXNRD1 (thioredoxin reductase 1)
- PPFIA1 (PPFI scaffold protein A1)
- ANXA2 (annexin A2)
- TBC1D22A (TBC1 domain family member 22A)
- PKM (pyruvate kinase M1/2)
- ARIH1 (ariadne RBR E3 ubiquitin protein ligase 1)
- LMO7 (LIM domain 7)
- ANKRD10 (ankyrin repeat domain 10)
- PABPC1 (poly(A) binding protein cytoplasmic 1)
- SPAG9 (sperm associated antigen 9)
- SOD2 (superoxide dismutase 2)
- SMAD3 (SMAD family member 3)
- PRRC2C (proline rich coiled-coil 2C)
- ERRFI1 (ERBB receptor feedback inhibitor 1)
- CSNK1A1 (casein kinase 1 alpha 1)
- TNIP1 (TNFAIP3 interacting protein 1)
- CD55 (CD55 molecule (Cromer blood group))
- PGK1 (phosphoglycerate kinase 1)
- RPS3 (ribosomal protein S3)
- HUWE1 (HECT, UBA and WWE domain containing E3 ubiquitin protein ligase 1)
- GNPDA1 (glucosamine-6-phosphate deaminase 1)
- AGO2 (argonaute RISC catalytic component 2)
- DYNC1H1 (dynein cytoplasmic 1 heavy chain 1)
- BHLHE40 (basic helix-loop-helix family member e40)
- USP9X (ubiquitin specific peptidase 9 X-linked)
- GPRC5A (G protein-coupled receptor class C group 5 member A)
- HOOK2 (hook microtubule tethering protein 2)
- NR4A1 (nuclear receptor subfamily 4 group A member 1)
- MYO1E (myosin IE)
- SF3B1 (splicing factor 3b subunit 1)
- ANXA1 (annexin A1)
- RPL3 (ribosomal protein L3)
- VOPP1 (VOPP1 WW domain binding protein)
- ANO6 (anoctamin 6)
- FZR1 (fizzy and cell division cycle 20 related 1)
- HIVEP2 (HIVEP zinc finger 2)
- B2M (beta-2-microglobulin)
- SRRM2 (serine/arginine repetitive matrix 2)
- DENND4A (DENN domain containing 4A)
- HDLBP (high density lipoprotein binding protein)
- KRT18 (keratin 18)
- DDX5 (DEAD-box helicase 5)
- PPP1R15A (protein phosphatase 1 regulatory subunit 15A)
- CAMTA1 (calmodulin binding transcription activator 1)
- RAB7A (RAB7A, member RAS oncogene family)
- HNRNPU (heterogeneous nuclear ribonucleoprotein U)
- KRT8 (keratin 8)
- CTTN (cortactin)
- HNRNPA1 (heterogeneous nuclear ribonucleoprotein A1)
- SMG1 (SMG1 nonsense mediated mRNA decay associated PI3K related kinase)
- MCL1 (MCL1 apoptosis regulator, BCL2 family member)
- SEC31A (SEC31 homolog A, COPII component)
- PPP6R3 (protein phosphatase 6 regulatory subunit 3)
- BRD2 (bromodomain containing 2)
- FHIP1A (FHF complex subunit HOOK interacting protein 1A)
- EEF1A1 (eukaryotic translation elongation factor 1 alpha 1)
- EMP1 (epithelial membrane protein 1)
- FOS (Fos proto-oncogene, AP-1 transcription factor subunit)
- DDIT4 (DNA damage inducible transcript 4)
- ARL5B (ARF like GTPase 5B)
- SAMD4A (sterile alpha motif domain containing 4A)
- NCOA3 (nuclear receptor coactivator 3)
- MYO5B (myosin VB)
- HSPA8 (heat shock protein family A (Hsp70) member 8)
- NFKBIA (NFKB inhibitor alpha)
- MKI67 (marker of proliferation Ki-67)
- SHANK2 (SH3 and multiple ankyrin repeat domains 2)
- INTS6 (integrator complex subunit 6)
- EIF4A2 (eukaryotic translation initiation factor 4A2)
- MED15 (mediator complex subunit 15)
- CTBP2 (C-terminal binding protein 2)
- MAP3K4 (mitogen-activated protein kinase kinase kinase 4)
- ARID1A (AT-rich interaction domain 1A)
- EP300 (EP300 lysine acetyltransferase)
- YEATS2 (YEATS domain containing 2)
- VEGFA (vascular endothelial growth factor A)
- APP (amyloid beta precursor protein)
- SMTN (smoothelin)
- XRN2 (5'-3' exoribonuclease 2)
- ARGLU1 (arginine and glutamate rich 1)
- RNF169 (ring finger protein 169)
- EYA2 (EYA transcriptional coactivator and phosphatase 2)
- DSPP (dentin sialophosphoprotein)
- CNOT1 (CCR4-NOT transcription complex subunit 1)
- KCMF1 (potassium channel modulatory factor 1)
- DDX6 (DEAD-box helicase 6)
- FAT1 (FAT atypical cadherin 1)
- UVRAG (UV radiation resistance associated)
- AFF1 (ALF transcription elongation factor 1)

Decreased expression (100):
HSP90B1, GAPDH, ERO1A, MT2A, PDE4D, PHLDA1, FNDC3B, RPLP1, CDCP1, HSPA5, PDIA3, HSP90AA1, TMSB10, THSD4, TMEM165, GBE1, IER3, ANKRD12, STAT1, TSC22D2, CD163L1, RPS6, ATP2B1, SEC61G, FTH1,
TM9SF3, ACSL3, SEC24D, RPS25, NFKB1, HM13, IMMP2L, ESCO1, EIF2AK2, S100A10, SLC25A37, GNAS, RAP1B, LCORL, GOLGA4, BIRC6, HMGA1, SCFD1, VCL, RTN4, HSPD1, CSTB, RPL21, SEPTIN10, RPL35A,
IFI6, PITPNC1, CCNL1, OSMR, AGR2, PTPN12, NUCKS1, TRIM56, GORASP2, KDM5B, S100A6, HILPDA, SCD, SUMF1, FBXO28, POTEF, ACBD3, EFNA5, TRAM1, ASPH, AP3B1, ITFG1, SHTN1, PPIB, MRPS6,
BAIAP2L1, MBD5, PDE8A, GFPT1, COXFA4L3, UBR1, NDFIP1, ACTR2, HP1BP3, UBE2K, ENSA, SECISBP2L, RPS19, BPTF, MT1X, CAPZA2, SEC24A, ECD, CCND1, AKR1C1, UBA6, KMT2E, U2SURP, ZNF721, RBM25
